# Adenosine_NCI-H2122

Organism: Homo sapiens
Source: Harmonizome dataset Tahoe Therapeutics Tahoe 100M Perturbation Atlas
Set type: drug perturbation
Association: gene-drug perturbation associations by differential expression of gene following drug perturbation
Measurement: gene expression by RNA-seq

Adenosine perturbation in NCI-H2122 cell line (Tahoe Therapeutics)

Increased expression (100):
PDE4D, BACE2, ERO1A, SEMA3C, NR3C1, NDRG1, LAMB3, PITPNC1, VEGFA, ANXA2, AKAP13, P4HA1, MYH9, VCL, SMURF1, TAOK1, ELL2, TM4SF1, FRY, FN1, HIVEP2, TXNRD1, PRELID2, RBM15, DSCAM,
MYO1E, HOOK2, RBCK1, ARRDC3, FGFR2, SLC7A2, ATP11A, UGCG, ITGA2, MAGI2, DGKD, TANC2, RALGAPA2, KCNH8, TOP1, FOXP1, STC1, NF1, GALNT2, VMP1, MTUS1, OGA, EZR, MACF1, EGLN3,
MBNL2, SPTBN1, NPEPPS, MINDY2, IMMP2L, SEMA4B, SAMD4A, VGLL4, KRT17, NAMPT, BHLHE40, FOXO3, TJP1, DTNA, SEC24B, HIF1A, GNPDA1, DOCK5, NFAT5, MDGA2, LAMA4, PKM, BPTF, PTPN12, TBC1D22A,
DOCK4, WWTR1, ATP2C2, CTBP2, SLC12A7, MYO5B, FZR1, ETS2, CEP350, TXNIP, CLIP1, DUSP10, RALA, ENO1, ITSN2, ABHD17C, SLK, ATXN1, BZW1, CREBRF, IQGAP1, FTH1, PPARD, CRIM1, RPL23

Decreased expression (100):
FNDC3B, HSP90B1, NALF1, CD55, APBB2, GRB10, STAT6, BRIP1, SOD2, TCF7L2, SLC7A11, CEACAM5, ASAP1, SPAG9, RBM47, INTS6, ATP13A3, CNKSR3, MUC16, PTMA, RPL37A, ZSWIM6, WARS1, TPM4, RCOR1,
COL6A3, INPP4B, HSPA5, EFNA5, MAP4, ZNF638, RERE, HOMER1, GNAS, MICAL2, ADGRB3, LAMC2, WSB1, DLG1, MAML2, ARHGAP32, ASPH, GLIS3, ADAMTS6, EXOC6B, SCEL, TRIO, MMP1, KIF13B, RPS20,
HLA-B, GOLGA4, MEF2A, GPCPD1, CYP3A5, RTN4, ZFAND3, CD44, UBC, ZNF207, PARD3, SBF2, ARHGAP12, MAP4K4, GLS2, MBD5, SSH2, ABI3BP, HLA-A, ANTXR2, EXT1, CUX1, CARD16, ANKRD11, MAN2A1,
AHNAK, CDK13, SERPINE1, CLINT1, CD46, MXD1, MORF4L2, ZBTB20, AK1, TMPRSS4, MAST4, WASF2, PAIP2, FBXO11, SLMAP, EHBP1, AKAP12, RPL37, TMSB10, TRIP12, CDH13, DENND4A, NUFIP2, UBR3, ATF6
